# Elagolix sodium_SW480

Organism: Homo sapiens
Source: Harmonizome dataset Tahoe Therapeutics Tahoe 100M Perturbation Atlas
Set type: drug perturbation
Association: gene-drug perturbation associations by differential expression of gene following drug perturbation
Measurement: gene expression by RNA-seq

Elagolix sodium perturbation in SW480 cell line (Tahoe Therapeutics)

Increased expression (100):
- NKD1 (NKD inhibitor of Wnt signaling pathway 1)
- ACTG1 (actin gamma 1)
- EEF2 (eukaryotic translation elongation factor 2)
- CDK6 (cyclin dependent kinase 6)
- SPATA13 (spermatogenesis associated 13)
- HSPA8 (heat shock protein family A (Hsp70) member 8)
- KRT18 (keratin 18)
- SRRM2 (serine/arginine repetitive matrix 2)
- PABPC1 (poly(A) binding protein cytoplasmic 1)
- PROX1 (prospero homeobox 1)
- DST (dystonin)
- SYT1 (synaptotagmin 1)
- HSP90AB1 (heat shock protein 90 alpha family class B member 1)
- DSPP (dentin sialophosphoprotein)
- LOC102724023 (glutamine amidotransferase class 1 domain containing 3B)
- PRRC2C (proline rich coiled-coil 2C)
- DCBLD2 (discoidin, CUB and LCCL domain containing 2)
- LOC112694756 (uncharaterized LOC112694756)
- TMEM123 (transmembrane protein 123)
- ITGA6 (integrin subunit alpha 6)
- SEMA3A (semaphorin 3A)
- TNS3 (tensin 3)
- AKAP12 (A-kinase anchoring protein 12)
- PERP (p53 apoptosis effector related to PMP22)
- BPTF (bromodomain PHD finger transcription factor)
- NOTUM (notum, palmitoleoyl-protein carboxylesterase)
- KPNB1 (karyopherin subunit beta 1)
- MKI67 (marker of proliferation Ki-67)
- HUWE1 (HECT, UBA and WWE domain containing E3 ubiquitin protein ligase 1)
- ROBO1 (roundabout guidance receptor 1)
- ROCK2 (Rho associated coiled-coil containing protein kinase 2)
- NFAT5 (nuclear factor of activated T cells 5)
- XRCC5 (X-ray repair cross complementing 5)
- MACC1 (MET transcriptional regulator MACC1)
- MAML2 (mastermind like transcriptional coactivator 2)
- WNK1 (WNK lysine deficient protein kinase 1)
- OXR1 (oxidation resistance 1)
- PCM1 (pericentriolar material 1)
- POTEF (POTE ankyrin domain family member F)
- BCL2L1 (BCL2 like 1)
- ITPR2 (inositol 1,4,5-trisphosphate receptor type 2)
- FTH1 (ferritin heavy chain 1)
- TTC3 (tetratricopeptide repeat domain 3)
- HSPD1 (heat shock protein family D (Hsp60) member 1)
- CTDSPL (CTD small phosphatase like)
- THOC2 (THO complex subunit 2)
- NUDT4 (nudix hydrolase 4)
- SLC7A1 (solute carrier family 7 member 1)
- CEMIP (cell migration inducing hyaluronidase 1)
- SNX9 (sorting nexin 9)
- RPL7L1 (ribosomal protein L7 like 1)
- RBM26 (RNA binding motif protein 26)
- LMO7 (LIM domain 7)
- SH3D19 (SH3 domain containing 19)
- MTHFD1L (methylenetetrahydrofolate dehydrogenase (NADP+ dependent) 1 like)
- ANKRD17 (ankyrin repeat domain 17)
- ITGA2 (integrin subunit alpha 2)
- TPM4 (tropomyosin 4)
- LRP6 (LDL receptor related protein 6)
- CENPF (centromere protein F)
- PRRC2A (proline rich coiled-coil 2A)
- EIF4H (eukaryotic translation initiation factor 4H)
- ZBTB20 (zinc finger and BTB domain containing 20)
- MCC (MCC regulator of Wnt signaling pathway)
- ENO1 (enolase 1)
- ARID1B (AT-rich interaction domain 1B)
- ITPRID2 (ITPR interacting domain containing 2)
- CCT6A (chaperonin containing TCP1 subunit 6A)
- PRRC2B (proline rich coiled-coil 2B)
- ANK3 (ankyrin 3)
- INTS13 (integrator complex subunit 13)
- LIMS1 (LIM zinc finger domain containing 1)
- DNAJC5 (DnaJ heat shock protein family (Hsp40) member C5)
- AXIN2 (axin 2)
- KDM7A (lysine demethylase 7A)
- HIPK2 (homeodomain interacting protein kinase 2)
- TOX3 (TOX high mobility group box family member 3)
- SCAF11 (SR-related CTD associated factor 11)
- AARS1 (alanyl-tRNA synthetase 1)
- KHDRBS1 (KH RNA binding domain containing, signal transduction associated 1)
- DDX1 (DEAD-box helicase 1)
- KIZ (kizuna centrosomal protein)
- FYN (FYN proto-oncogene, Src family tyrosine kinase)
- WDR43 (WD repeat domain 43)
- HACD3 (3-hydroxyacyl-CoA dehydratase 3)
- PA2G4 (proliferation-associated 2G4)
- ETNK1 (ethanolamine kinase 1)
- DEK (DEK proto-oncogene)
- ZKSCAN1 (zinc finger with KRAB and SCAN domains 1)
- SF3B1 (splicing factor 3b subunit 1)
- RSL1D1 (ribosomal L1 domain containing 1)
- ARID1A (AT-rich interaction domain 1A)
- BCLAF1 (BCL2 associated transcription factor 1)
- ATP5F1B (ATP synthase F1 subunit beta)
- PTPN14 (protein tyrosine phosphatase non-receptor type 14)
- CDC16 (cell division cycle 16)
- ACTR2 (actin related protein 2)
- COBL (cordon-bleu WH2 repeat protein)
- YAP1 (Yes1 associated transcriptional regulator)
- CDCP1 (CUB domain containing protein 1)

Decreased expression (100):
NAV2, TMSB10, GAPDH, SDK1, HNRNPA2B1, INTS6, RPL23, RPL35A, PTMA, ASPH, RPS19, PTPRN2, RPS6, ANLN, RPL26, GBE1, FHIT, TBL1XR1, ROBO2, RPL31, AHNAK, DIAPH3, RPS21, RPL37A, BACE2,
RPS12, ZSWIM6, MT2A, FUS, RBM39, KRT8, SLC2A3, IMMP2L, MGAT5, RPLP1, RPLP2, FLNB, RPL28, MYO1D, RPS24, PPFIBP1, EMP1, AGAP1, ADGRL2, SPDYA, RPL35, SLC5A3, VOPP1, LRMDA, SLC2A1,
ANO1, CDKAL1, TAS2R14, RPL19, PKM, RPS17, CADM1, RFC3, RPS27A, YWHAZ, ZNF292, CTNNB1, STT3B, NABP1, AP3B1, SRPK2, NUFIP2, RCC1, SQSTM1, EFNB2, TBC1D22A, MSI2, RAD51B, RPS14, IFRD1,
RPS5, ACTN4, KLF12, SPTAN1, RPL38, USP34, RPS2, ARF4, MBD5, RPL34, FNDC3B, PRELID2, ARID4B, APOLD1, KLF5, AEBP2, YWHAE, LRRC23, PPP6R3, ATRX, HDAC4, RBM6, KDM4B, PDGFA, SMC4
